Organism: Homo sapiens
Source: Enrichr library LINCS L1000 CRISPR KO Consensus Sigs
Set type: genes differentially expressed after knockdown, knockout, mutation or overexpression of the named gene
Resource: https://maayanlab.cloud/sigcom-lincs/#/Download

Up-regulated or higher (233):
ABCA8, ABCB1, ACP1, ACP5, ADPRM, AGR2, AKIRIN1, AMOTL2, AOC1, AOX1, AREG, ASCL1, ATF3, ATP10B, ATP2B1, ATP6V1G1, BAMBI, BIK, BIRC3, BST2, BTG1, BTG2, CAB39, CALCA, CALCOCO2,
CARHSP1, CASP1, CASP10, CCN1, CCN2, CCNB1IP1, CCP110, CD34, CD3D, CD52, CD55, CDKN1A, CEACAM6, CEBPG, CELF2, CHIC2, CHMP4A, CITED2, CLCA1, CLEC3B, CLTB, CLU, COMP, CPM, CRIP1,
CRK, CRYAB, CXCL1, CXCL14, CXCL2, CYP1B1, DAAM1, DACH1, DDIT3, DDX42, DLK1, DMAC2L, DNAJB1, DNAJC12, DNAJC6, DNTT, DUSP5, ECM1, EFHD1, EFNA1, EGR1, EGR3, ELL2, EPB41L3, ESR1,
ETS1, F3, FBLN5, FGF13, FGFBP1, FRMD4B, FYN, GAB2, GADD45A, GATA6, GCNT3, GLRX3, GOLT1B, GPX1, HDAC9, HIPK3, HLA-DQA1, HLA-DQB1, HLA-F, HMOX1, HPRT1, HPSE, HSPA1A, HSPA2, HSPA4L,
HSPA6, HSPB1, HSPB8, HTR2B, ICAM2, IFI27, IFT20, IGFBP2, IL18, IL1A, IL32, INHBA, INPP4B, ISG20, ITCH, JAM3, JPT1, JUN, JUNB, KHDRBS3, KIAA0753, KLF10, KLF4, KLF6, KLK12,
LAMA2, LAMA3, LCK, LCN2, LCP1, LGALS3, LIAS, LPIN1, LST1, MAL, MAP1LC3B, MAP7, MBP, MCOLN1, MED6, MFAP5, MICA, MICB, MRPS16, MUC2, MVP, MYB, MYO6, NAT1, NDUFB7,
NEU1, NFKBIA, NPC2, NPY1R, NR4A1, NRCAM, OAT, OSR2, PALLD, PCSK1N, PDZK1IP1, PELI1, PHLDA1, PLA2G2A, PLIN3, PMAIP1, PPP1R15A, PROM1, PSAP, PSMB8, PSMB9, PTP4A1, PTPRN2, PXDC1, RAB11FIP1,
RALA, RBM3, RBP4, RBPMS, REG1A, REG1B, REG3A, RETREG1, RFC2, RHOB, RIOK3, RMND1, RNF167, RPL36, RSL1D1, S100A14, SASH1, SCG2, SELENOW, SEMA3B, SERPINA5, SERPINB2, SFRP4, SH2D1A, SH3TC1,
SIRAL2, SLC12A2, SLC44A4, SOWAHC, SPATA7, SPINK1, SPINK2, SPINK4, TANK, TCIM, TENT5A, TFF1, TFPI2, THBS1, THBS4, TMC5, TMEM100, TMEM176B, TNFAIP3, TNFSF10, TNXB, TOX3, TPD52L1, TPPP3, TSPAN8,
TUBB2A, TUBB2B, TUFT1, TXNDC9, UPP1, VAMP8, ZNF277, ZNHIT3

Down-regulated or lower (249):
ABCC1 ABCC4 ADARB1 ALDH4A1 ALOX5 ANKMY2 ANXA10 APBA2 APMAP ARNT2 ASPM ATAD2 ATN1 BASP1 BID BTBD3 C2CD5 CADPS2 CALML5 CAMSAP2 CBS CBX5 CCDC86 CCNB1 CD200
CDC7 CDK14 CDK16 CDKN2A CEACAM8 CELSR1 CHI3L1 CKAP4 CLC CNDP2 COL1A2 COL3A1 COL6A1 COL6A2 COL6A3 COLEC12 COPS7A CRKL CSGALNACT1 CST7 CTBP1 CYP4B1 CYP4F3 DDX11 DDX17
DEFA4 DHFR DNAJA3 DNMT1 DPAGT1 DPYSL3 DUT EFEMP2 EFR3A EGFL6 ENO2 EXTL2 FABP4 FADS2 FASN FCGR3B FGFR2 FGFR3 FGG FKBP4 FLOT1 FLOT2 FOXM1 G3BP1 GINS1
GNAS GPAA1 GRIA2 GSDME GUSB HERC2 HEY1 HHEX HK2 HLTF HMG20B HPGD HSD17B4 ICMT IDH1 IDH3B IGFBP4 INHBB ITFG1 JADE1 JCHAIN KCNJ16 KIF11 KIF14 KIF18B
KIF20A KLRF1 KRT13 KRT23 KRT5 KRT6A LAMC1 LBR LDB2 LMNB1 LOX LOXL1 LOXL2 LRP8 LRRC17 LY6E LYZ MAGEA3 MAGEA6 MARCKSL1 MCCC2 MCM2 MET MLEC MLF2
MPZL2 MS4A3 MTCL1 MYBL1 NCAPD2 NCAPD3 NDRG3 NELFCD NELL2 NETO2 NME4 NR2F1 NTRK2 NTS NUSAP1 P4HA1 PBX1 PCBP2 PCLAF PCMTD2 PCNA PEA15 PHC1 PHKA2 PI3
PIGB PLEK PLEKHA5 PLOD2 PLP2 PLXNA1 PPARG PPOX PPP3CA PRAME PRC1 PSMD5 PTMS PTN PWP1 RAB21 RAD51AP1 RBCK1 RFC5 RGL2 RNF128 RO60 RPIA RRM2 S100A8
S100A9 SACM1L SCD SCD5 SEC14L1 SEMA3C SERPINB3 SERPINB4 SH3BGRL SHC1 SKP2 SLC16A1 SLC19A1 SLC25A1 SLC2A1 SLC2A4RG SLC35E2B SLC38A2 SLC6A8 SLC75A1 SLCO4A1 SLPI SMAD3 SMARCA1 SNX5
SOX11 SOX9 SPARC SPON2 SPRR3 SQLE SRGN SUCLG2 TAPBP TARDBP TBC1D4 TCF4 TCN1 TENM1 TFR2 TFRC TGFB1 TGM2 TIMP1 TMEM109 TMEM41B TMEM45A TMPO TMSB15A TMT1A
TMX4 TP63 TPI1 TRHDE TTC3 UAP1 UBA1 UNG UPK1B USP21 USP48 VAMP1 VCAM1 VEGFA VEGFB WNT5A YTHDF1 ZMIZ1 ZMYM4 ZNF395 ZNF512B ZNF532 ZNF580 ZWINT

Set: MAP3K12
